Organism: Homo sapiens
Source: Harmonizome dataset LINCS L1000 CMAP Signatures of Differentially Expressed Genes for Small Molecules
Set type: small molecule perturbation
Association: gene-small molecule associations by differential expression of gene following small molecule perturbation
Measurement: gene expression by L1000 assay

Increased expression (102):
EGFR PLAUR ABCC3 SQSTM1 CTSL UAP1 ATP6V1D FABP5 KAZN CYP1B1 FTH1 HSPA1A FZD7 RIT1 TXNRD1 ACTN1 GPX2 ABHD4 MFAP3L CD8A PGD PLPP2 AKR1C3 SPHK1 KYNU
SPART SERPINB5 ME1 NQO1 TALDO1 PRDX1 G6PD CHST11 TIMP3 NSMF ALDH3A1 DKK1 HTATIP2 TRIM16 HMOX1 CALR GLTP DUSP4 ABCB6 TPM4 PI3 PIR RHOF S100P CTTN
TUBB2A PF4 SYNM ASPH ABCG2 TXN FOSL1 SLC7A11 DIPK1A SEL1L3 HACD1 1060P11.3 GAL AKR1C1 RPL37A SERPINE2 CBR3 MEGF9 PFN2 HSPB8 AMIGO2 AKR1B10 KRT17 DUSP5 MICALL1
RND3 ADM S100A2 CST7 COTL1 CLU SOX9 CLIC3 GCLC ABCC1 GCLM TSPAN3 ITGB5 CD36 TSKU AKR1C2 MAP1B CCL5 SLC2A1 PTGES RAP1GAP HDGFL3 DIO2 BAG2 FZD5
CDA GZMK

Decreased expression (80):
- ADGRL2 (adhesion G protein-coupled receptor L2)
- ADIRF (adipogenesis regulatory factor)
- ANG (angiogenin)
- ARMCX1 (armadillo repeat containing X-linked 1)
- ARPP21 (cAMP regulated phosphoprotein 21)
- ASRGL1 (asparaginase and isoaspartyl peptidase 1)
- C7 (complement C7)
- CCNG2 (cyclin G2)
- CDC45 (cell division cycle 45)
- CDK1 (cyclin dependent kinase 1)
- CDK6 (cyclin dependent kinase 6)
- CFB (complement factor B)
- CHGB (chromogranin B)
- CLDN3 (claudin 3)
- CLDN7 (claudin 7)
- COL13A1 (collagen type XIII alpha 1 chain)
- COL1A2 (collagen type I alpha 2 chain)
- COL3A1 (collagen type III alpha 1 chain)
- CPE (carboxypeptidase E)
- CRYBG1 (crystallin beta-gamma domain containing 1)
- CTSK (cathepsin K)
- DCN (decorin)
- DEPP1 (DEPP autophagy regulator 1)
- DPYSL2 (dihydropyrimidinase like 2)
- EGFL6 (EGF like domain multiple 6)
- ESR1 (estrogen receptor 1)
- FILIP1L (filamin A interacting protein 1 like)
- FIS1 (fission, mitochondrial 1)
- GREB1 (growth regulating estrogen receptor binding 1)
- HLF (HLF transcription factor, PAR bZIP family member)
- HMGB2 (high mobility group box 2)
- HNMT (histamine N-methyltransferase)
- IFI27 (interferon alpha inducible protein 27)
- IFITM1 (interferon induced transmembrane protein 1)
- IFITM2 (interferon induced transmembrane protein 2)
- IFITM3 (interferon induced transmembrane protein 3)
- IGFBP7 (insulin like growth factor binding protein 7)
- ISG15 (ISG15 ubiquitin like modifier)
- KCNJ2 (potassium inwardly rectifying channel subfamily J member 2)
- KRT19 (keratin 19)
- LAMP5 (lysosome associated membrane protein 5)
- LEF1 (lymphoid enhancer binding factor 1)
- LPAR6 (lysophosphatidic acid receptor 6)
- MCM7 (minichromosome maintenance complex component 7)
- MGP (matrix Gla protein)
- MT1E (metallothionein 1E)
- MUC16 (mucin 16, cell surface associated)
- NREP (neuronal regeneration related protein)
- NUSAP1 (nucleolar and spindle associated protein 1)
- OSR2 (odd-skipped related transciption factor 2)
- PDGFC (platelet derived growth factor C)
- PEG10 (paternally expressed 10)
- PEG3 (paternally expressed 3)
- POSTN (periostin)
- PXDN (peroxidasin)
- RAPGEF5 (Rap guanine nucleotide exchange factor 5)
- RARRES2 (retinoic acid receptor responder 2)
- RCBTB2 (RCC1 and BTB domain containing protein 2)
- RGS4 (regulator of G protein signaling 4)
- RNASE1 (ribonuclease A family member 1, pancreatic)
- RRM2 (ribonucleotide reductase regulatory subunit M2)
- SCGB1D2 (secretoglobin family 1D member 2)
- SCGB2A1 (secretoglobin family 2A member 1)
- SCGB2A2 (secretoglobin family 2A member 2)
- SERPINF1 (serpin family F member 1)
- SNHG32 (small nucleolar RNA host gene 32)
- SPINK1 (serine peptidase inhibitor Kazal type 1)
- SSBP2 (single stranded DNA binding protein 2)
- SULF1 (sulfatase 1)
- TACSTD2 (tumor associated calcium signal transducer 2)
- TFF3 (trefoil factor 3)
- TFPI2 (tissue factor pathway inhibitor 2)
- TMEM176A (transmembrane protein 176A)
- TMEM176B (transmembrane protein 176B)
- TMSB15A (thymosin beta 15A)
- TNFSF10 (TNF superfamily member 10)
- TYMS (thymidylate synthetase)
- VPS28 (VPS28 subunit of ESCRT-I)
- VTCN1 (V-set domain containing T cell activation inhibitor 1)
- WFDC2 (WAP four-disulfide core domain 2)

Gene list: BRD-K01834163_-666_MCF7_24.0_h_10.0_um
